# Carbidopa (monohydrate)_hTERT-HPNE

Organism: Homo sapiens
Source: Harmonizome dataset Tahoe Therapeutics Tahoe 100M Perturbation Atlas
Set type: drug perturbation
Association: gene-drug perturbation associations by differential expression of gene following drug perturbation
Measurement: gene expression by RNA-seq

Carbidopa (monohydrate) perturbation in hTERT-HPNE cell line (Tahoe Therapeutics)

Increased expression (100):
GBE1 KCNMA1 NDRG1 HMGA2 HLA-B JARID2 MMP12 ARHGAP21 ITGA2 PAPPA MDM2 TRIO GREM1 NAV2 ELL2 NGLY1 FAM13A FMNL2 MAGI2 PITPNC1 BNIP3L TMEM165 NAA16 PLOD2 KIAA1217
AFF3 PTMA ANTXR2 NBEAL1 HERC4 CEMIP ADAMTS6 TTC3 DOCK5 FNIP1 TMEM158 ABCA1 ASAP1 MMAB HDAC9 CA12 STC1 ITPR1 VEGFA RPS12 LRRC49 PRELID2 HSP90B1 AGAP1 REV3L
APOLD1 MTSS1 INTS6 NEDD4 RPL26 RPS8 SPAG9 FGFR1 IGF2 HIVEP2 WSB1 ANKRD12 SLC2A3 TNS1 PTPRM RBMS3 KDM4C INSIG1 LTBP1 AMPD3 AKAP9 HIPK2 ZBTB20 MRC2 RAD51B
ITPR2 PFKFB4 COL8A1 ESYT2 IMMP2L LUC7L3 STC2 CALR RBPJ ROBO2 AEBP2 PAG1 SNX14 P4HA1 ATXN1 MARCHF3 N4BP2L2 DIP2C BBX PCDH7 DOT1L SUCO MGAT5 YEATS2 ZNF638

Decreased expression (100):
- FN1 (fibronectin 1)
- COL6A3 (collagen type VI alpha 3 chain)
- SERPINE1 (serpin family E member 1)
- GAPDH (glyceraldehyde-3-phosphate dehydrogenase)
- INHBA (inhibin subunit beta A)
- ITGB1 (integrin subunit beta 1)
- MYO10 (myosin X)
- EMP1 (epithelial membrane protein 1)
- CALD1 (caldesmon 1)
- FTL (ferritin light chain)
- PABPC1 (poly(A) binding protein cytoplasmic 1)
- HSPA5 (heat shock protein family A (Hsp70) member 5)
- NALF1 (NALCN channel auxiliary factor 1)
- DCBLD2 (discoidin, CUB and LCCL domain containing 2)
- COL1A2 (collagen type I alpha 2 chain)
- LOC112694756 (uncharaterized LOC112694756)
- TIMP1 (TIMP metallopeptidase inhibitor 1)
- MMP1 (matrix metallopeptidase 1)
- CAV1 (caveolin 1)
- SEPTIN11 (septin 11)
- LGALS1 (galectin 1)
- MAP1B (microtubule associated protein 1B)
- LAMC1 (laminin subunit gamma 1)
- MAP4K4 (mitogen-activated protein kinase kinase kinase kinase 4)
- PFN1 (profilin 1)
- COL5A3 (collagen type V alpha 3 chain)
- FTH1 (ferritin heavy chain 1)
- EEF2 (eukaryotic translation elongation factor 2)
- CALU (calumenin)
- TMSB10 (thymosin beta 10)
- CLTC (clathrin heavy chain)
- PDE3A (phosphodiesterase 3A)
- EGFR (epidermal growth factor receptor)
- TPI1 (triosephosphate isomerase 1)
- ARIH1 (ariadne RBR E3 ubiquitin protein ligase 1)
- LDHA (lactate dehydrogenase A)
- CD44 (CD44 molecule (IN blood group))
- EIF4G2 (eukaryotic translation initiation factor 4 gamma 2)
- SLIT2 (slit guidance ligand 2)
- RPLP1 (ribosomal protein lateral stalk subunit P1)
- CRIM1 (cysteine rich transmembrane BMP regulator 1)
- TFPI (tissue factor pathway inhibitor)
- PALM2AKAP2 (PALM2 and AKAP2 fusion)
- COL4A1 (collagen type IV alpha 1 chain)
- ABL2 (ABL proto-oncogene 2, non-receptor tyrosine kinase)
- PCBP2 (poly(rC) binding protein 2)
- CCDC102B (coiled-coil domain containing 102B)
- SPTBN1 (spectrin beta, non-erythrocytic 1)
- CD59 (CD59 molecule (CD59 blood group))
- AKAP12 (A-kinase anchoring protein 12)
- PDGFRB (platelet derived growth factor receptor beta)
- ACBD3 (acyl-CoA binding domain containing 3)
- ADGRB3 (adhesion G protein-coupled receptor B3)
- NFAT5 (nuclear factor of activated T cells 5)
- DDX5 (DEAD-box helicase 5)
- EIF4A1 (eukaryotic translation initiation factor 4A1)
- HSP90AA1 (heat shock protein 90 alpha family class A member 1)
- CHSY1 (chondroitin sulfate synthase 1)
- PHLDA1 (pleckstrin homology like domain family A member 1)
- VIM (vimentin)
- PKM (pyruvate kinase M1/2)
- COPB1 (coat protein complex I subunit beta 1)
- COL4A2 (collagen type IV alpha 2 chain)
- ARHGAP24 (Rho GTPase activating protein 24)
- BAZ1A (bromodomain adjacent to zinc finger domain 1A)
- MT2A (metallothionein 2A)
- ARL6IP1 (ARL6 interacting reticulophagy regulator 1)
- VDAC1 (voltage dependent anion channel 1)
- HSPD1 (heat shock protein family D (Hsp60) member 1)
- EGR1 (early growth response 1)
- VCL (vinculin)
- RAB7A (RAB7A, member RAS oncogene family)
- DYNC1H1 (dynein cytoplasmic 1 heavy chain 1)
- HSP90AB1 (heat shock protein 90 alpha family class B member 1)
- DLG1 (discs large MAGUK scaffold protein 1)
- ETV3 (ETS variant transcription factor 3)
- CLIC4 (CLIC family member 4)
- SPRED2 (sprouty related EVH1 domain containing 2)
- SRPK2 (SRSF protein kinase 2)
- JAK1 (Janus kinase 1)
- S100A6 (S100 calcium binding protein A6)
- JMJD1C (jumonji domain containing 1C)
- ZNF644 (zinc finger protein 644)
- RAB10 (RAB10, member RAS oncogene family)
- TOP2A (DNA topoisomerase II alpha)
- FAT1 (FAT atypical cadherin 1)
- PAFAH1B1 (platelet activating factor acetylhydrolase 1b regulatory subunit 1)
- PLPP3 (phospholipid phosphatase 3)
- NEK7 (NIMA related kinase 7)
- OXR1 (oxidation resistance 1)
- RAI14 (retinoic acid induced 14)
- LRRFIP2 (LRR binding FLII interacting protein 2)
- AHNAK (AHNAK nucleoprotein)
- CALM1 (calmodulin 1)
- GRB2 (growth factor receptor bound protein 2)
- CDK6 (cyclin dependent kinase 6)
- ZSWIM6 (zinc finger SWIM-type containing 6)
- BMPR2 (bone morphogenetic protein receptor type 2)
- POTEF (POTE ankyrin domain family member F)
- NPTN (neuroplastin)
